CPC013 PC3 24H-BRD-A81530502-10.0
Homo sapiens, Enrichr library LINCS L1000 Chem Pert

Set type: genes differentially expressed after treatment with a drug or compound
Resource: https://clue.io/

Up-regulated or higher (71):
- ERLIN1 (ER lipid raft associated 1)
- CEP76 (centrosomal protein 76)
- ENDOU (endonuclease, poly(U) specific)
- CYP2R1 (cytochrome P450 family 2 subfamily R member 1)
- APOA1 (apolipoprotein A1)
- CILP (cartilage intermediate layer protein)
- SMC1A (structural maintenance of chromosomes 1A)
- ATP5F1D (ATP synthase F1 subunit delta)
- HEBP1 (heme binding protein 1)
- HNRNPA3 (heterogeneous nuclear ribonucleoprotein A3)
- VWA7 (von Willebrand factor A domain containing 7)
- CDH6 (cadherin 6)
- PAX4 (paired box 4)
- TAF4 (TATA-box binding protein associated factor 4)
- PIH1D1 (PIH1 domain containing 1)
- DSG2 (desmoglein 2)
- ABCA4 (ATP binding cassette subfamily A member 4)
- CACNG4 (calcium voltage-gated channel auxiliary subunit gamma 4)
- CDHR1 (cadherin related family member 1)
- HTR5A (5-hydroxytryptamine receptor 5A)
- GOLGA1 (golgin A1)
- DNAI2 (dynein axonemal intermediate chain 2)
- RAP1GAP (RAP1 GTPase activating protein)
- UBE2C (ubiquitin conjugating enzyme E2 C)
- CENPS (centromere protein S)
- TALDO1 (transaldolase 1)
- LAMA1 (laminin subunit alpha 1)
- ARID1A (AT-rich interaction domain 1A)
- LAMB4 (laminin subunit beta 4)
- JUN (Jun proto-oncogene, AP-1 transcription factor subunit)
- GYS1 (glycogen synthase 1)
- LOXL1 (lysyl oxidase like 1)
- ITCH (itchy E3 ubiquitin protein ligase)
- NOX4 (NADPH oxidase 4)
- TANC2 (tetratricopeptide repeat, ankyrin repeat and coiled-coil containing 2)
- PSIP1 (PC4 and SRSF1 interacting protein 1)
- GRK6 (G protein-coupled receptor kinase 6)
- SLC27A3 (solute carrier family 27 member 3)
- DDX28 (DEAD-box helicase 28)
- CEP72 (centrosomal protein 72)
- BAP1 (BRCA1 associated deubiquitinase 1)
- ACVR1 (activin A receptor type 1)
- APOE (apolipoprotein E)
- HNRNPAB (heterogeneous nuclear ribonucleoprotein A/B)
- DCAF11 (DDB1 and CUL4 associated factor 11)
- AK2 (adenylate kinase 2)
- WSB1 (WD repeat and SOCS box containing 1)
- ARHGEF15 (Rho guanine nucleotide exchange factor 15)
- SMNDC1 (survival motor neuron domain containing 1)
- PROM1 (prominin 1)
- JPT2 (Jupiter microtubule associated homolog 2)
- TBC1D1 (TBC1 domain family member 1)
- CAPG (capping actin protein, gelsolin like)
- UBQLN2 (ubiquilin 2)
- PLCE1 (phospholipase C epsilon 1)
- BIN1 (bridging integrator 1)
- BTD (biotinidase)
- AKR1B1 (aldo-keto reductase family 1 member B)
- GRN (granulin precursor)
- CALU (calumenin)
- NOSIP (nitric oxide synthase interacting protein)
- ADARB1 (adenosine deaminase RNA specific B1)
- ADH5 (alcohol dehydrogenase 5 (class III), chi polypeptide)
- HLTF (helicase like transcription factor)
- ERG (ETS transcription factor ERG)
- KIF5C (kinesin family member 5C)
- HLF (HLF transcription factor, PAR bZIP family member)
- TLCD3A (TLC domain containing 3A)
- FLJ42627 (uncharacterized LOC645644)
- PKP3 (plakophilin 3)
- CPD (carboxypeptidase D)

Down-regulated or lower (37):
- ACTN4 (actinin alpha 4)
- ACTR5 (actin related protein 5)
- AKR7A3 (aldo-keto reductase family 7 member A3)
- ANAPC5 (anaphase promoting complex subunit 5)
- ASB1 (ankyrin repeat and SOCS box containing 1)
- BABAM2 (BRISC and BRCA1 A complex member 2)
- BAD (BCL2 associated agonist of cell death)
- BCAR3 (BCAR3 adaptor protein, NSP family member)
- BHLHE40 (basic helix-loop-helix family member e40)
- BLNK (B cell linker)
- BLOC1S1 (biogenesis of lysosomal organelles complex 1 subunit 1)
- BMP7 (bone morphogenetic protein 7)
- CD320 (CD320 molecule)
- CHIC2 (cysteine rich hydrophobic domain 2)
- CTSE (cathepsin E)
- CTTN (cortactin)
- CXCL12 (C-X-C motif chemokine ligand 12)
- CYP2A7P1 (cytochrome P450 family 2 subfamily A member 7 pseudogene 1)
- DAXX (death domain associated protein)
- DDX19A (DEAD-box helicase 19A)
- DSP (desmoplakin)
- ELK4 (ETS transcription factor ELK4)
- EPB41L1 (erythrocyte membrane protein band 4.1 like 1)
- EPRS1 (glutamyl-prolyl-tRNA synthetase 1)
- FXR2 (FMR1 autosomal homolog 2)
- GRIN1 (glutamate ionotropic receptor NMDA type subunit 1)
- HESX1 (HESX homeobox 1)
- HROB (homologous recombination factor with OB-fold)
- LPGAT1 (lysophosphatidylglycerol acyltransferase 1)
- MAPKAPK2 (MAPK activated protein kinase 2)
- NRAS (NRAS proto-oncogene, GTPase)
- NUP133 (nucleoporin 133)
- NUS1P3 (NUS1 pseudogene 3)
- OXCT1 (3-oxoacid CoA-transferase 1)
- RECK (reversion inducing cysteine rich protein with kazal motifs)
- STAT5B (signal transducer and activator of transcription 5B)
- ZNF862 (zinc finger protein 862)
